Organism: Homo sapiens
Source: Enrichr library LINCS L1000 Chem Pert
Set type: genes differentially expressed after treatment with a drug or compound
Resource: https://clue.io/

Up-regulated or higher (77):
- ABCD3 (ATP binding cassette subfamily D member 3)
- ACO2 (aconitase 2)
- ACTG1 (actin gamma 1)
- ADRA2A (adrenoceptor alpha 2A)
- ADRA2B (adrenoceptor alpha 2B)
- ALOX5AP (arachidonate 5-lipoxygenase activating protein)
- AP1S1 (adaptor related protein complex 1 subunit sigma 1)
- APMAP (adipocyte plasma membrane associated protein)
- APOE (apolipoprotein E)
- ARHGAP28 (Rho GTPase activating protein 28)
- ARHGAP33 (Rho GTPase activating protein 33)
- ARID5B (AT-rich interaction domain 5B)
- ASAP2 (ArfGAP with SH3 domain, ankyrin repeat and PH domain 2)
- ATAD2 (ATPase family AAA domain containing 2)
- ATP11A (ATPase phospholipid transporting 11A)
- ATP2B2 (ATPase plasma membrane Ca2+ transporting 2)
- BET1 (Bet1 golgi vesicular membrane trafficking protein)
- BEX4 (brain expressed X-linked 4)
- CA4 (carbonic anhydrase 4)
- CACNG4 (calcium voltage-gated channel auxiliary subunit gamma 4)
- CARMIL1 (capping protein regulator and myosin 1 linker 1)
- CD163 (CD163 molecule)
- CD27 (CD27 molecule)
- CDKN2D (cyclin dependent kinase inhibitor 2D)
- CXCR5 (C-X-C motif chemokine receptor 5)
- DCAF11 (DDB1 and CUL4 associated factor 11)
- DKK3 (dickkopf Wnt signaling pathway inhibitor 3)
- DLEC1 (DLEC1 cilia and flagella associated protein)
- DSG2 (desmoglein 2)
- DTNA (dystrobrevin alpha)
- EED (embryonic ectoderm development)
- ELAC2 (elaC ribonuclease Z 2)
- GGCX (gamma-glutamyl carboxylase)
- HAVCR1 (hepatitis A virus cellular receptor 1)
- HBB (hemoglobin subunit beta)
- HDAC6 (histone deacetylase 6)
- HLA-DRA (major histocompatibility complex, class II, DR alpha)
- IFT122 (intraflagellar transport 122)
- IKBKE (inhibitor of nuclear factor kappa B kinase subunit epsilon)
- IL15 (interleukin 15)
- ITCH (itchy E3 ubiquitin protein ligase)
- ITGA2 (integrin subunit alpha 2)
- ITGA2B (integrin subunit alpha 2b)
- ITGB2 (integrin subunit beta 2)
- JPT2 (Jupiter microtubule associated homolog 2)
- KIF5C (kinesin family member 5C)
- KRT8P12 (keratin 8 pseudogene 12)
- LHCGR (luteinizing hormone/choriogonadotropin receptor)
- LMO4 (LIM domain only 4)
- LOX (lysyl oxidase)
- MAP3K3 (mitogen-activated protein kinase kinase kinase 3)
- MLN (motilin)
- NABP1 (nucleic acid binding protein 1)
- NGB (neuroglobin)
- NPR2 (natriuretic peptide receptor 2)
- NRG1 (neuregulin 1)
- PIGV (phosphatidylinositol glycan anchor biosynthesis class V)
- PLCB3 (phospholipase C beta 3)
- PMS2P5 (PMS1 homolog 2, mismatch repair system component pseudogene 5)
- POLR2E (RNA polymerase II, I and III subunit E)
- PPP1R12B (protein phosphatase 1 regulatory subunit 12B)
- PPP1R13L (protein phosphatase 1 regulatory subunit 13 like)
- PPP6R1 (protein phosphatase 6 regulatory subunit 1)
- REEP5 (receptor accessory protein 5)
- RNF19B (ring finger protein 19B)
- SASH3 (SAM and SH3 domain containing 3)
- SMYD3 (SET and MYND domain containing 3)
- SUB1 (SUB1 regulator of transcription)
- TBC1D1 (TBC1 domain family member 1)
- TDRD3 (tudor domain containing 3)
- TPI1 (triosephosphate isomerase 1)
- TSKU (tsukushi, small leucine rich proteoglycan)
- UBQLN2 (ubiquilin 2)
- ZNF787 (zinc finger protein 787)
- ZNF79 (zinc finger protein 79)
- ZNHIT3 (zinc finger HIT-type containing 3)
- ZNHIT6 (zinc finger HIT-type containing 6)

Down-regulated or lower (51):
KXD1, MAP2K2, BLOC1S1, CENPC, NFKBIA, NPBWR2, ASCC3, DAG1, ICAM3, HLA-DRA, ASIC2, FAM184A, GNAT1, MTMR7, CHL1, BCAT1, CHIC2, HSP90B1, DOCK6, EML3, HESX1, BLNK, NBR1, TFDP1, S100A13,
COL11A2, MISP, MELK, DNAH3, DRAP1, GINS3, CCNH, ZNF586, NCR3, CDC42EP4, RFC2, BSPRY, HFE, EPS8, MYBL2, DICER1, MEIS3P1, HSPH1, IGHM, CYLD, NPEPL1, PMP22, COL4A3, C3, AQP7,
CEP97

Set: CPC004 HEPG2 6H-digitoxin-10.0
